# Pantoprazole-1100 mg/kg in Water-Rat-Liver-5d

Organism: Rattus norvegicus
Source: Enrichr library DrugMatrix
Set type: genes differentially expressed in rat or human cells and tissues after a compound
Resource: https://ntp.niehs.nih.gov/drugmatrix/

Up-regulated or higher (332):
Aadat, Aasdhppt, Abcb6, Abcc3, Acaa1b, Acaa2, Acaca, Acads, Acat1, Acly, Acox1, Acsl1, Acsl4, Acsm2, Acss2, Adh4, Adh7, Adora3, Auh, Aifm1, Akap4, Akr1a1, Akr1c14, Akr1d1, Akr7a3,
Alas1, Aldh3a2, Aldh6a1, Amfr, Ankrd13c, Aox1, Apoa1, Apoa2, Apoc1, Apoe, Apoo, Arl8b, As3mt, Tat, Atp1b1, Atp5f1a, Atp5f1c, Atp5mc1, Atp5mf, Atp5pb, Atp6v1f, Bcap31, Bckdhb, Bkgd, Bri3,
Btbd2, C1qbp, C1s, C3, C5h1orf210, C5h1orf50, C5l1, Cbr4, Ccs, Cd14, Cdc42, Cebpa, Chd7, Chdh, Chka, Chpt1, Cidea, Cldn3, Clta, Cmc1, Comt, Comtd1, Copz1, Cox18, Cox5a,
Cox7b, Creg1, Csad, Cstb, Ctsc, Ctsd, Ctsh, Cyb5a, Cyp1a2, Cyp2c6, Cyp3a18, Cyp3a23-3a1, Cyp7a1, Dcph1, Ddc, Decr1, Dhrs1, Dhtkd1, Dnajc3, Dnpep, Dstn, Dusp11, Ebp, Ebpl, Eci3,
Ehhadh, Emc10, Emc3, Enc1, Ephx1, Ephx2, Etfb, Ethe1, Fads1, Fads2, Fahd2a, Fam162a, Fasn, Fbxw5, Fdft1, Fetub, Fmo3, Fndc3a, Ftcd, Fth1, Furin, Gbe1, Gcgr, Gck, Gclm,
Glod4, Glyatl2, Golga7, Gpx2, Gsr, Gsta2, Gstm1, Gsta3, Gstp1, Gstt1, Gstt3, Hadh, Hadhb, Herpud1, Hibadh, Hibch, Hmgb1, Hnrnpm, Hoga1, Hp, Hprt1, Hrg, Hsd17b10, Hsd17b2, HSD3B, Hspa5,
Hspe1, Hypk, Ibsp, Icam1, Ifrd1, Il6r, Ilk, Immt, Irak1, Ivns1abp, Kcna2, Klf15, Klf9, LOC120101643, LOC302085, Lrp1, Lrp11, Lrpprc, Lurap1l, Lyplal1, Magt1, Maob, Mbl1, Mdh2, Me1,
Mgmt, Mgst1, Mif, Mrpl15, Mrpl17, Mrps23, Mrps28, Mrps30, Mrps31, Mrps35, Mrps7, Mst1, Mtss1, Mxd4, Naxd, Ndufs2, Ndufs6, Ndufv2, Nipsnap3a, Nit1, Nme2, Nqo1, Nr1h4, Nudt4, Nudt7,
Ola1, Orm1, Os9, Otc, P4hb, Pabir1, Pacc1, Paics, Parp16, Pbld1, Pcca, Pdia3, Pecr, Perp, Pfkfb1, Pgam1, Pgcka1, Pgrmc1, Pitrm1, Pklr, Plin3, Pmpca, Polg, Ppcs, Ppp1r14a,
Prdx1, Psma2, Psma4, Psma5, Psma6, Psmb3, Psmb4, Psmb7, Psmd5, Psmd6, Psme1, Ptgr1, Pts, Pxmp2, Pxmp4, Pyroxd2, Rab5if, Rack1, Ran, Rbbp7, Reep6, Retreg1, Retsat, Rexo2, RGD1564906,
Rida, Rnaset2, Rpl10, Rpl12, Rpl32, Rpl35a, Rps11, Rps17, Rps3a, Rps5, Rps6, Rps7-ps20, Rps8, Rpsa, Rrbp1, S100a16, Sccpdh, Sdcbp, Sec11c, Secisbp2l, Selenbp1, Selenof, Selenop, Serpina10, Serpina3c,
Serpina3m, Sft2d1, Shmt2, Slc22a1, Slc22a18, Slc25a3, Slc27a2, Slc38a2, Smad5, Smpdl3a, Sod1, Sqor, Srsf11, Srsf5, Stradb, Suclg1, Tacr1, Tarbp2, Tcea3, Tfrc, Tgoln2, Thnsl2, Timcc, Timm10b, Timm23,
Timm8a1, Tmed2, Tmed9, Tmem14c, Tmem176a, Tmem205, Tmem97, Tpsb2, Trap1, Trappc6a, Tsku, Tspan12, Txn1, Ufsp2, Ugdh, Ugp2, UGT1A6, Ugt2b15, Upb1, Uqcrc2, Uqcrh, Vdac2, Vdac3, Vmp1, Vrk3,
Wdr1, Ybx1, Zc3h15-ps3, Zfp354a, Zfyve21, Zwint

Down-regulated or lower (268):
Rps20, Cisd1, Cyp2f4, Fabp7, Plbd2, Ndufb11, Snw1, Scp2, Enpp1, Ldha, Maf1, Grhpr, Vkorc1, Sc5d, Selenow, Kynu, Khk, F10, Cdv3l1, Rarres2, Nfe2l2, Ca3, Papss2, Cyp2c11, Cpt1a,
Mgat4b, Asgr2, Cp, Stac3, Snrnp25, Cd302, Cyp2e1, Slc25a30, Dio1, Laptm4b, Pah, Slc19a2, Apoa5, Prdx4, Reln, G6pc1, Pkig, Smagp, Itih3, Fmo1, Tsc22d1, Cbs, Mpnd, Abcc6, Osgin1,
C1qc, Asgr1, Rcl1, Lipc, Pon1, Eif5b-ps1, Ssna1, Wfdc2, Eif4g2, Serpina3n, Eif4a1, Pttg1ip, Aspg, Crb3, Ube2g2, Alad, Cdo1, Tmem256, Pemt, Tubb5, Chmp6, Ahcy, Nlgn2, Slc34a2, Slco2b1,
Lamtor2, Pdia5, Gamt, Dab2ip, Rpl6, H1f0, Smpd1, Fcna, Haao, Eef1b2, Sert1, Hccs, Timm13, Popdc2, Npc2, Il33, Stat2, Cideb, LOC100125365, Mtarc2, Lamp2, Atp5mc3, Fbh1, Cxcl12, Nrep,
Slc16a1, Cyp4f6, Ccl6, Sdhb, Proc, Igfbp3, Inmt, Slc39a8, Cyp2a2, Serping1, Ccdc126, Chchd3, Serpind1, Nfib, Insig2, Marchf6, Sparc, C1qa, Prkd3, Alcam, Tst, Dpyd, Fbp1, Crym, Ldhal1,
Msrb1, Stmp1, Ltbp4, Serbp1, RGD1565889, Anapc11, Pnp, Trir, Prph, Ang, Adtrp, Gdi2, Tbca, Polr2i, Pc, Alas2, Itih4, Id3, RGD1565157, C1qb, Amacr, Aif1, Serp1, Tmed7, Sephs2,
Sult1a1, Mpst, Cpn1, Bzw1, Ppp1r3c, C9, Urah, Manf, Cpb2, Ndufa5, Spp2, Bag3, Dexi, Mpc1, Cyp2c22, Gnmt, Tpt1, Hsd17b6, Hacl1, Acy1, Kmt2b, Ppa1, Rbp1, Hao2, Rps15,
Pck1, Sult2a1, Prodh1, Pkdcc, Ccdc47, Rnase4, Vegfa, Fcgrt, Glul, Txnip, Mag, Kdelr1, Babam2, Slc25a25, Avpr1a, Mrps24, St3gal6, Gc, Gucy1b2, Phb2, Tm4sf4, Gjb1, Slc66a2, Cela1, Slc38a3,
C4bpa, Dohh, Slc22a7, C13h1orf115, G0s2, Tagln2, Srd5a1, Plpp3, Slc10a1, Clp1, Csrp1, RGD1561181, Jagn1, Clpx, Baat, Ldhd, Abcb11, Rpl39, Mtarc1, Fgb, Dgat2, Hmgn1, Ubl4a, Gnpnat1, Mrpl42,
Dram2, Ctdsp1, Apcs, Zfp36l1, Mtch2, Fabp1, Dynll1, Sdc2, Sdf2l1, Acadvl, Tp53i13, F5, Gars1, Htra1, C18h18orf32, Vps25, Oaf, Eif2s3, Tubb4b, Vtn, Sult1e1, Stmn1, Abhd2, Smim14, Hal,
Pccb, Tyrobp, Phlda3, RGD1309362, Dnase1l3, Cxxc5, Azgp1, Cisd3, Creld2, Stard10, Hspa8, Mrpl18, Dcxr, Alb, Prodh2, Ppif, Rpl23, Sar1b
